CPC006 A375 6H-chaetocin-0.08
Homo sapiens, Enrichr library LINCS L1000 Chem Pert

Set type: genes differentially expressed after treatment with a drug or compound
Resource: https://clue.io/

Up-regulated or higher (44):
EPS8 RARB GJB3 ECEL1 BSPRY ESR1 NREP FUBP1 COPZ2 PGRMC1 CAP2 CDK10 CCND1 ASRGL1 DICER1 PMPCA ATP6V1C1 AURKA PLS1 ITGB4 NOTCH1 ZNF586 CDC45 NTRK2 FSHB
HSP90B1 IFT81 LAP3 IGHM PTK2B PMP22 RASGRF1 P4HA2 PNLIPRP2 TNFRSF4 NR2F6 TCERG1 NPBWR2 ITGB3 GLIPR1 HSPH1 MELK ST3GAL6 TMEM258

Down-regulated or lower (34):
TMEM97, DECR2, ZNRF4, LMO4, RAB11FIP2, ZNHIT1, LINC01565, ZNF93, BCLAF1, FUT3, AICDA, PTPN6, ZRSR2, FBLN1, HLA-DMA, CSGALNACT2, NUP93, BHLHE40, PCM1, ZPBP, CYP2A7P1, PPP1R7, ZSCAN16, CHRNG, XPO7,
BAHCC1, BLMH, ZYX, DDX4, ZZEF1, ZSCAN12, JADE2, OR10J1, SIRT3
